CPC009 PC3 24H-BRD-K71489689-10.0
Homo sapiens, Enrichr library LINCS L1000 Chem Pert

Set type: genes differentially expressed after treatment with a drug or compound
Resource: https://clue.io/

Up-regulated or higher (30):
ITM2B, C2CD5, ATF1, C5, CYP2W1, ERLIN1, EPOR, IL17RC, C11orf71, BTF3P11, APOE, CDHR1, ADCY2, BMP10, CCL25, CRY2, ARIH1, IGHM, SNCA, DCAF10, DLEC1, DNAH9, HNRNPH3, ASRGL1, NEU2,
ADH5, GRID2, APBA1, CYP51A1, PRCP

Down-regulated or lower (11):
- BABAM2 (BRISC and BRCA1 A complex member 2)
- ALDH18A1 (aldehyde dehydrogenase 18 family member A1)
- CCT8L2 (chaperonin containing TCP1 subunit 8 like 2)
- IL6ST (interleukin 6 cytokine family signal transducer)
- CNOT4 (CCR4-NOT transcription complex subunit 4)
- IFNA2 (interferon alpha 2)
- APOC1 (apolipoprotein C1)
- CIB2 (calcium and integrin binding family member 2)
- P4HA2 (prolyl 4-hydroxylase subunit alpha 2)
- LHCGR (luteinizing hormone/choriogonadotropin receptor)
- CAPNS1 (calpain small subunit 1)
